Gene set: RPL41
Organism: Homo sapiens
Source: Harmonizome dataset CM4AI KOLF21J CRISPRi Gene Perturbation Atlas
Set type: gene perturbation
Association: gene-gene perturbation associations by differential expression of gene A following perturbation of gene B
Measurement: gene expression by RNA-seq
ribosomal protein L41. Ribosomes, the organelles that catalyze protein synthesis, consist of a small 40S subunit and a large 60S subunit. Together these subunits are composed of 4 RNA species and approximately 80 structurally distinct proteins. This gene encodes a ribosomal protein that is a component of the 60S subunit. The protein, which shares sequence similarity with the yeast ribosomal protein YL41, belongs to the L41E family of ribosomal proteins. It is located in the cytoplasm. The protein can interact with the beta subunit of protein kinase CKII and can stimulate the phosphorylation of DNA topoisomerase II-alpha by CKII. Two alternative splice variants have been identified, both encoding the same protein. As is typical for genes encoding ribosomal proteins, there are multiple processed pseudogenes of this gene dispersed through the genome. [provided by RefSeq, Jul 2008] (NCBI Entrez Gene Database, 6171)

Increased expression (252):
WDR87, CDKN2B, SLC22A13, LYVE1, ZNF710, RSPO3, SLC30A4, NEU4, GRIA2, GABRA6, MFAP5, TNIP3, GSTM5, AZGP1, OR52H1, SLC26A1, FBXL8, CTRC, SCN2B, IGFL2, OR51A7, GLUD2, OR2B6, UNC13C, RIMBP3,
HCRTR2, CA6, NAA11, TAS2R19, OVCH1, RPEL1, THEMIS, CLCF1, PCDHGA12, PRSS22, PODN, HRG, TWIST1, SETSIP, SPINK13, TCAF2, UNC45B, SLC25A20, ZNF556, TMEM72, SHISA7, LCN12, LCN15, PSCA, CRX,
FAM90A24, DSPP, CHRNG, LY6S, RTL5, TCIM, NECTIN4, ROPN1B, PKD2L1, SMLR1, WDR64, SAG, RASD1, KCND3, ARL14EPL, ODAPH, MAJIN, TEX53, CPNE8-AS1, NHERF4, CIMAP1B, LINC02798, TMA7B, CTXND1, OR52P1,
TRIM75, EZHIP, PEAK3, MS4A3, WDR93, NR1I3, IL31RA, TNFRSF19, PCDHA7, RAB41, RS1, OR2A25, XPNPEP2, SIX2, HTR6, SLC6A2, TACSTD2, TLR7, WNT9B, GPR85, GPR83, FRK, BARX2, GSC, GJD4,
PRR4, NPFF, PDE1B, AWAT1, SLC6A3, CD34, HSF4, F10, GP2, SERPINB11, KLHL6, BTNL2, CXCR4, SPATA31E1, S100Z, CD28, BRDT, TMEM132D, CPZ, PCDHGB5, SPTBN5, NACA2, MOG, FNDC8, LRRC46,
CRYBB2, NT5C1B, KRT222, CPSF4L, VWA7, TEKT2, SLC17A8, KISS1, P2RX1, ANKRD20A1, SFRP4, CFAP47, MUC16, WNT7B, NUPR1, KLF2, ERICH6B, IP6K3, SLC6A17, PLET1, AKNAD1, PSKH2, CYS1, TEX11, PITX3,
TAS2R46, NDUFAF2, TGM1, SDSL, MGP, HOXD10, TAS2R43, LAMB4, CCDC70, RSAD2, GALNT5, GALNTL5, ASCL3, LY6G6C, CLEC2A, ISLR2, PRG2, RTN4RL1, MLC1, CMPK2, TSPAN32, CYP2D6, POU3F2, OSR1, RNF222,
C5AR2, ABCA10, GPBAR1, EFCAB12, MAD1L1, ACP3, TEX19, KYAT3, ABCF1, DZIP1, ASTN1, PDHA1, ARL6IP6, UTP18, IFITM3, FAU, PHB2, CSKMT, NUDC, DCLK3, POLG2, HAUS5, UTP15, CYP3A5, CFAP221,
SULT1A2, KCNJ4, CEP72, TGOLN2, SMCHD1, NPIPB9, MSX1, TAF1B, PLA2G10, KCNK9, NR5A2, HMX2, RPL27, DHX29, DDT, ASB6, TXNL4A, SLC19A2, GPRC5B, NSUN3, SEPTIN6, UROD, NDUFC2, ADIRF, CSPG4,
TESC, PPP1R3C, GPR162, NPPC, EEF1G, DCLRE1B, DEPTOR, MAP4K1, CALM1, ZNF585B, RIN3, FIG4, CTSA, NMB, EOLA2, GLMP, NFATC2, GPS1, RPL28, RIC1, RPS3A, PPP1CA, RPS28, AUP1, FABP7,
HM13, MOSMO

Decreased expression (125):
- RPL41 (ribosomal protein L41)
- PTGDR (prostaglandin D2 receptor)
- HSPB2 (heat shock protein family B (small) member 2)
- HES7 (hes family bHLH transcription factor 7)
- PHOSPHO1 (phosphoethanolamine/phosphocholine phosphatase 1)
- TRMT2A (tRNA methyltransferase 2A)
- EPPIN (epididymal peptidase inhibitor)
- LNX2 (ligand of numb-protein X 2)
- CX3CL1 (C-X3-C motif chemokine ligand 1)
- SLC16A13 (solute carrier family 16 member 13)
- DNAH10 (dynein axonemal heavy chain 10)
- PGBDF (plakoglobin binding and degradation factor)
- CSTL1 (cystatin like 1)
- SYCP3 (synaptonemal complex protein 3)
- GAD1 (glutamate decarboxylase 1)
- FXYD3 (FXYD domain containing ion transport regulator 3)
- ZNF396 (zinc finger protein 396)
- OR10A2 (olfactory receptor family 10 subfamily A member 2)
- CRYGB (crystallin gamma B)
- ACAN (aggrecan)
- RGPD6 (RANBP2 like and GRIP domain containing 6)
- LRRC38 (leucine rich repeat containing 38)
- RFPL3 (ret finger protein like 3)
- TOMM40L (translocase of outer mitochondrial membrane 40 like)
- ALDH8A1 (aldehyde dehydrogenase 8 family member A1)
- ADGRE5 (adhesion G protein-coupled receptor E5)
- P2RY2 (purinergic receptor P2Y2)
- REC114 (REC114 meiotic recombination protein)
- ZFP3 (ZFP3 zinc finger protein)
- PCP4L1 (Purkinje cell protein 4 like 1)
- BDKRB2 (bradykinin receptor B2)
- TBC1D3L (TBC1 domain family member 3L)
- RGS8 (regulator of G protein signaling 8)
- LOC124903233 (uncharacterized LOC124903233)
- CIMAP1D (CIMAP1 family member D)
- SPICP3 (Spi-C transcription factor pseudogene 3)
- ADCY4 (adenylate cyclase 4)
- KLK6 (kallikrein related peptidase 6)
- FAM219A (family with sequence similarity 219 member A)
- GBX2 (gastrulation brain homeobox 2)
- FPR2 (formyl peptide receptor 2)
- CIROZ (ciliated left-right organizer protein containing ZP-N domains)
- PTPRQ (protein tyrosine phosphatase receptor type Q)
- VIT (vitrin)
- MAMLD1 (mastermind like domain containing 1)
- FIBIN (fin bud initiation factor homolog)
- ERVFRD-1 (endogenous retrovirus group FRD member 1, envelope)
- ALAS2 (5'-aminolevulinate synthase 2)
- FBXO43 (F-box protein 43)
- TMEM186 (transmembrane protein 186)
- INAFM1 (InaF motif containing 1)
- NXN (nucleoredoxin)
- CTDNEP1 (CTD nuclear envelope phosphatase 1)
- SSUH2 (ssu-2 homolog)
- ZDHHC17 (zDHHC palmitoyltransferase 17)
- CTNNA2 (catenin alpha 2)
- CNOT9 (CCR4-NOT transcription complex subunit 9)
- RSPH1 (radial spoke head component 1)
- FERMT3 (FERM domain containing kindlin 3)
- C2CD4C (C2 calcium dependent domain containing 4C)
- CATSPER2 (cation channel sperm associated 2)
- CHCHD4 (coiled-coil-helix-coiled-coil-helix domain containing 4)
- ANKRA2 (ankyrin repeat family A member 2)
- CCDC62 (coiled-coil domain containing 62)
- ARHGAP8 (Rho GTPase activating protein 8)
- VCPIP1 (valosin containing protein interacting protein 1)
- ZFAND5 (zinc finger AN1-type containing 5)
- AXIN2 (axin 2)
- CSNK1G3 (casein kinase 1 gamma 3)
- ZBED11 (zinc finger BED-type containing 11)
- SH3BP2 (SH3 domain binding protein 2)
- UGGT1 (UDP-glucose glycoprotein glucosyltransferase 1)
- GALNT11 (polypeptide N-acetylgalactosaminyltransferase 11)
- TDRD12 (tudor domain containing 12)
- ANGPT4 (angiopoietin 4)
- SEC14L6 (SEC14 like lipid binding 6)
- ACE (angiotensin I converting enzyme)
- FMN1 (formin 1)
- HTRA3 (HtrA serine peptidase 3)
- RASD2 (RASD family member 2)
- PCDHGA1 (protocadherin gamma subfamily A, 1)
- ZNF223 (zinc finger protein 223)
- APCDD1L (APC down-regulated 1 like)
- DISP2 (dispatched RND transporter family member 2)
- CNTN2 (contactin 2)
- ACTG1 (actin gamma 1)
- ANO4 (anoctamin 4)
- OR52A1 (olfactory receptor family 52 subfamily A member 1)
- SLC10A1 (solute carrier family 10 member 1)
- MYCBP2 (MYC binding protein 2)
- ATXN1 (ataxin 1)
- NIPSNAP3A (nipsnap homolog 3A)
- CLCN4 (Cl-/H+ antiporter 4)
- CDK1 (cyclin dependent kinase 1)
- TRIM5 (tripartite motif containing 5)
- IGFBP4 (insulin like growth factor binding protein 4)
- ZNF12 (zinc finger protein 12)
- HDAC3 (histone deacetylase 3)
- GALNT17 (polypeptide N-acetylgalactosaminyltransferase 17)
- ARRB2 (arrestin beta 2)
- PIWIL2 (piwi like RNA-mediated gene silencing 2)
- EFCAB13 (EF-hand calcium binding domain 13)
- RPS6KC1 (ribosomal protein S6 kinase C1)
- CDH13 (cadherin 13)
- UBE2D1 (ubiquitin conjugating enzyme E2 D1)
- NAE1 (NEDD8 activating enzyme E1 subunit 1)
- PABPC4L (poly(A) binding protein cytoplasmic 4 like)
- ZNF626 (zinc finger protein 626)
- RALGAPA2 (Ral GTPase activating protein catalytic subunit alpha 2)
- ZNF343 (zinc finger protein 343)
- NCOA6 (nuclear receptor coactivator 6)
- ATF4 (activating transcription factor 4)
- MUC4 (mucin 4, cell surface associated)
- TSHZ3 (teashirt zinc finger homeobox 3)
- ADAM22 (ADAM metallopeptidase domain 22)
- MEIOB (meiosis specific with OB-fold)
- MCOLN1 (mucolipin TRP cation channel 1)
- TACC3 (transforming acidic coiled-coil containing protein 3)
- ATAD3C (ATPase family AAA domain containing 3C)
- HGH1 (HGH1 cochaperone)
- ZBTB22 (zinc finger and BTB domain containing 22)
- L2HGDH (L-2-hydroxyglutarate dehydrogenase)
- SKIDA1 (SKI/DACH domain containing 1)
- KLHL18 (kelch like family member 18)
- APIP (APAF1 interacting protein)
